Organism: Homo sapiens
Source: CM4AI KOLF21J CRISPRi Gene Perturbation Atlas, Harmonizome

Up-regulated genes (229):
ACKR2, ACOT12, ACSM1, ACTL7A, ADAM11, ADAM29, ADH1C, ALLC, AMN, ANKRD34A, ANKRD53, APH1A, APOBEC3F, APOC2, APOH, AQP8, ARF4, ARHGEF1, ARL13A, ARL2, ARSF, ARSI, ASPA, ATP6V1B1, BTNL3,
C1orf87, C2orf42, C6orf62, C8orf74, C9, CABP4, CALHM2, CCDC17, CD79A, CDKN2A, CEP295NL, CFAP184, CGB7, CHI3L2, CIROZ, CKAP2, CLEC12A, CLEC18B, CLEC18C, CNOT6L, COL22A1, COX7A1, COXFA4L2, CRH, CRTAM,
CSMD3, CTAGE9, CYP27A1, CYP27B1, CYP2E1, DDN, DEFB108B, DEFB123, DKK4, DRC7, EEF1A2, EIF2B2, ELOA2, EPHA4, EPX, ERICH3, EXTL1, FAM107A, FAM209A, FCMR, FGF21, FOSB, FPR1, FRZB, GABRG1,
GATA1, GFRA3, GHSR, GPATCH3, GPD1, GPR55, GPR88, GRAPL, H1-6, H2AC1, HAO2, IDH1, IGSF6, IL31RA, INPP5D, ITGB2, ITGBL1, KCNA5, KCNJ5, KCNMA1, KCNN4, KIAA0319, KLF2, KRT222, LAMB1,
LAMB4, LAMP5, LCNL1, LCT, LILRB3, LIMS4, LKAAEAR1, LMOD3, LOC102724877, LPA, LRP4, LRRC10B, LRRIQ4, LRRTM1, MAB21L3, MC5R, MEPE, MFSD8, MIF4GD, MISP, MPIG6B, MS4A6E, MXRA5, MYH13, MYO1C,
MYO7A, NAA40, NBR1, NHLRC4, NID2, NLRC5, NOP53, NPIPA7, NUP54, OR13G1, OTOL1, P2RX2, P2RX6, PAEP, PCDHA1, PCDHA3, PCDHGA2, PCDHGC5, PGPEP1, PHGR1, PLA2G2A, PLB1, PLCXD3, POTEF, POU4F1,
PPM1H, PPP1R14C, PRDM13, PRKACG, PRR22, PRR29, PRSS1, PRSS21, PSMD5, QNG1, RAB41, RASGRP3, RGS4, RNASEH1, RNF113B, ROPN1L, RP1, RSPO1, S100A14, SACK1D, SCN3A, SEC14L3, SERPINA11, SHOX2, SLC22A24,
SLC35G5, SLC38A3, SLC9A1, SMIM15, SOWAHB, SOX3, SP3, SPATA25, SPDYC, SPINK13, SPINK6, SPINT4, SPRN, SRMS, SRRM1, SRSF6, STAP1, STPG3, STYXL2, SULT1C3, SYAP1, TAF1B, TAS2R1, TCP11X2, TERB1,
TEX12, TG, THAP5, TIMP2, TMEM132E, TMEM156, TMEM212, TMPRSS11A, TMPRSS11F, TMPRSS15, TNFRSF14, TOB1, TRIM55, TRIM59, TSPYL2, TUBB1, UGT2B7, UMODL1, UPK1B, VIT, VMO1, WFIKKN2, ZC2HC1B, ZNF146, ZNF154,
ZNF22, ZNF528, ZNF74, ZNRF4

Silenced gene: KIF1A
